Gene list: BRD-K82928847_rocilinostat_HCC515_24_h_3.33_um
Species: Homo sapiens
Database: Harmonizome dataset LINCS L1000 CMAP Signatures of Differentially Expressed Genes for Small Molecules
Set type: small molecule perturbation
Association: gene-small molecule associations by differential expression of gene following small molecule perturbation
Measurement: gene expression by L1000 assay

Increased expression (41):
1060P11.3, ATP9A, BEX3, BTG3, CALML5, CAST, CD59, CHPT1, CRISP3, CYFIP2, DHRS7, ENO2, ENPP1, FXYD2, GPER1, GUCY1A1, GUCY1B1, H1-0, HLA-DPA1, IFI44, IFI44L, IFIT1, KRT7, MBP, MX1,
RASA1, SCG5, SDC2, SERPINI1, SGCE, SLC26A2, SLC38A1, SMAD1, SOCS2, STC1, STXBP2, TCEAL9, THBS1, TRD, TSC22D1, XIST

Decreased expression (27):
- AGR2 (anterior gradient 2, protein disulphide isomerase family member)
- ASS1 (argininosuccinate synthase 1)
- AUTS2 (activator of transcription and developmental regulator AUTS2)
- BID (BH3 interacting domain death agonist)
- CEACAM5 (CEA cell adhesion molecule 5)
- CITED2 (Cbp/p300 interacting transactivator with ED-rich tail 2)
- DCN (decorin)
- DDX3Y (DEAD-box helicase 3 Y-linked)
- ELANE (elastase, neutrophil expressed)
- EPAS1 (endothelial PAS domain protein 1)
- FBP1 (fructose-bisphosphatase 1)
- HBB (hemoglobin subunit beta)
- HCAR3 (hydroxycarboxylic acid receptor 3)
- HNRNPC (heterogeneous nuclear ribonucleoprotein C)
- KCNJ16 (potassium inwardly rectifying channel subfamily J member 16)
- KLK10 (kallikrein related peptidase 10)
- LRRN3 (leucine rich repeat neuronal 3)
- LUM (lumican)
- MS4A3 (membrane spanning 4-domains A3)
- MUC1 (mucin 1, cell surface associated)
- PDE4B (phosphodiesterase 4B)
- REG1A (regenerating family member 1 alpha)
- SPARC (secreted protein acidic and cysteine rich)
- STAR (steroidogenic acute regulatory protein)
- SUV39H1 (SUV39H1 histone lysine methyltransferase)
- TFF1 (trefoil factor 1)
- TSPAN8 (tetraspanin 8)
